# STK869906

Organism: Homo sapiens
Source: Enrichr library Proteomics Drug Atlas 2023
Set type: proteins whose abundance changes after treatment with a compound
Resource: https://www.nature.com/articles/s41587-022-01539-0

Up-regulated or higher (143):
- AADAT (aminoadipate aminotransferase)
- ADM (adrenomedullin)
- ALAS1 (5'-aminolevulinate synthase 1)
- ALPK3 (alpha kinase 3)
- ANKRD39 (ankyrin repeat domain 39)
- ARHGAP17 (Rho GTPase activating protein 17)
- ARHGAP23 (Rho GTPase activating protein 23)
- ASNSD1 (asparagine synthetase domain containing 1)
- ATG101 (autophagy related 101)
- ATXN7L3B (ataxin 7 like 3B)
- BAIAP2 (BAR/IMD domain containing adaptor protein 2)
- BLVRA (biliverdin reductase A)
- BRCC3 (BRCA1/BRCA2-containing complex subunit 3)
- BSG (basigin (Ok blood group))
- BTG3 (BTG anti-proliferation factor 3)
- CALU (calumenin)
- CAPN6 (calpain 6)
- CCNA1 (cyclin A1)
- CCPG1 (cell cycle progression 1)
- CDC25B (cell division cycle 25B)
- CELF1 (CUGBP Elav-like family member 1)
- CENPE (centromere protein E)
- CEP63 (centrosomal protein 63)
- CINP (cyclin dependent kinase 2 interacting protein)
- COL6A2 (collagen type VI alpha 2 chain)
- COPS7A (COP9 signalosome subunit 7A)
- COQ10B (coenzyme Q10B)
- CPPED1 (calcineurin like phosphoesterase domain containing 1)
- CTSB (cathepsin B)
- CYP1A1 (cytochrome P450 family 1 subfamily A member 1)
- DENND5A (DENN domain containing 5A)
- DNAH9 (dynein axonemal heavy chain 9)
- DUSP14 (dual specificity phosphatase 14)
- EIF1AY (eukaryotic translation initiation factor 1A Y-linked)
- EIF5A (eukaryotic translation initiation factor 5A)
- ELK4 (ETS transcription factor ELK4)
- ELOC (elongin C)
- EWSR1 (EWS RNA binding protein 1)
- FGB (fibrinogen beta chain)
- FKBP1A (FKBP prolyl isomerase 1A)
- FOSL1 (FOS like 1, AP-1 transcription factor subunit)
- FURIN (furin, paired basic amino acid cleaving enzyme)
- GALNT5 (polypeptide N-acetylgalactosaminyltransferase 5)
- GATD1 (glutamine amidotransferase class 1 domain containing 1)
- GEMIN2 (gem nuclear organelle associated protein 2)
- GREB1 (growth regulating estrogen receptor binding 1)
- GUK1 (guanylate kinase 1)
- HEMK2 (HemK methyltransferase 2, ETF1 glutamine and histone H4 lysine)
- HMGB2 (high mobility group box 2)
- HMOX1 (heme oxygenase 1)
- HRH1 (histamine receptor H1)
- HSPA8 (heat shock protein family A (Hsp70) member 8)
- ITGAM (integrin subunit alpha M)
- JOSD1 (Josephin domain containing 1)
- KIAA0753 (KIAA0753)
- KIZ (kizuna centrosomal protein)
- KLF4 (KLF transcription factor 4)
- KLHL20 (kelch like family member 20)
- KSR1 (kinase suppressor of ras 1)
- LAMA1 (laminin subunit alpha 1)
- LMF1 (lipase maturation factor 1)
- MACF1 (microtubule actin crosslinking factor 1)
- MAFF (MAF bZIP transcription factor F)
- MAST3 (microtubule associated serine/threonine kinase 3)
- MAT1A (methionine adenosyltransferase 1A)
- MBTD1 (mbt domain containing 1)
- MEAF6 (MYST/Esa1 associated factor 6)
- METTL26 (methyltransferase like 26)
- MEX3C (mex-3 RNA binding family member C)
- MID2 (midline 2)
- MRM1 (mitochondrial rRNA methyltransferase 1)
- MYC (MYC proto-oncogene, bHLH transcription factor)
- MYH13 (myosin heavy chain 13)
- NAP1L1 (nucleosome assembly protein 1 like 1)
- NCOR1 (nuclear receptor corepressor 1)
- NDUFA3 (NADH:ubiquinone oxidoreductase subunit A3)
- NKX2-8 (NK2 homeobox 8)
- NOP10 (NOP10 ribonucleoprotein)
- OTC (ornithine transcarbamylase)
- OTUB2 (OTU deubiquitinase, ubiquitin aldehyde binding 2)
- OXR1 (oxidation resistance 1)
- PAXX (PAXX non-homologous end joining factor)
- PEX1 (peroxisomal biogenesis factor 1)
- PIN1 (peptidylprolyl cis/trans isomerase, NIMA-interacting 1)
- PIP4P1 (phosphatidylinositol-4,5-bisphosphate 4-phosphatase 1)
- PIP5K1A (phosphatidylinositol-4-phosphate 5-kinase type 1 alpha)
- POLR3H (RNA polymerase III subunit H)
- PRELID1 (PRELI domain containing 1)
- PRELID3B (PRELI domain containing 3B)
- PREX1 (phosphatidylinositol-3,4,5-trisphosphate dependent Rac exchange factor 1)
- PUM2 (pumilio RNA binding family member 2)
- QPCTL (glutaminyl-peptide cyclotransferase like)
- RAPH1 (Ras association (RalGDS/AF-6) and pleckstrin homology domains 1)
- RBBP4 (RB binding protein 4, chromatin remodeling factor)
- RGL2 (ral guanine nucleotide dissociation stimulator like 2)
- RGP1 (RGP1 partner of RAB6A GEF complex)
- RGS20 (regulator of G protein signaling 20)
- RIN3 (Ras and Rab interactor 3)
- RNF13 (ring finger protein 13)
- RPGR (retinitis pigmentosa GTPase regulator)
- RPS14 (ribosomal protein S14)
- SCLT1 (sodium channel and clathrin linker 1)
- SET (SET nuclear proto-oncogene)
- SETD6 (SET domain containing 6, protein lysine methyltransferase)
- SETMAR (SET and mariner transposase domain methyltransferase)
- SLC29A1 (solute carrier family 29 member 1 (Augustine blood group))
- SLC61A1 (solute carrier family 61 member 1)
- SMIM19 (small integral membrane protein 19)
- SPINT2 (serine peptidase inhibitor, Kunitz type 2)
- SPPL2A (signal peptide peptidase like 2A)
- SRA1 (steroid receptor RNA activator 1)
- SRF (serum response factor)
- STC2 (stanniocalcin 2)
- STK36 (serine/threonine kinase 36)
- SUCO (SUN domain containing ossification factor)
- THAP12 (THAP domain containing 12)
- TIGD1 (tigger transposable element derived 1)
- TMEM177 (transmembrane protein 177)
- TMEM200A (transmembrane protein 200A)
- TMEM41A (transmembrane protein 41A)
- TNFAIP3 (TNF alpha induced protein 3)
- TNFRSF21 (TNF receptor superfamily member 21)
- TNIP2 (TNFAIP3 interacting protein 2)
- TOP1MT (DNA topoisomerase I mitochondrial)
- TP53RK (TP53 regulating kinase)
- TRIM23 (tripartite motif containing 23)
- TRIM41 (tripartite motif containing 41)
- TSLIG1 (tRNA splicing ligase complex subunit 1)
- UBP1 (upstream binding protein 1)
- VAV1 (vav guanine nucleotide exchange factor 1)
- VPS37B (VPS37B subunit of ESCRT-I)
- WDR24 (WD repeat domain 24)
- WDR5B (WD repeat domain 5B)
- XBP1 (X-box binding protein 1)
- ZBTB47 (zinc finger and BTB domain containing 47)
- ZC3H10 (zinc finger CCCH-type containing 10)
- ZFP36L1 (ZFP36 like 1 zinc finger CCCH-type)
- ZGPAT (zinc finger CCCH-type and G-patch domain containing)
- ZIC2 (Zic family zinc finger 2)
- ZNF451 (zinc finger protein 451)
- ZNF669 (zinc finger protein 669)
- ZNF76 (zinc finger protein 76)
- ZNF823 (zinc finger protein 823)

Down-regulated or lower (145):
- ABRACL (ABRA C-terminal like)
- ACSF2 (acyl-CoA synthetase family member 2)
- ACTBL2 (actin beta like 2)
- ADAM22 (ADAM metallopeptidase domain 22)
- AHR (aryl hydrocarbon receptor)
- ALG14 (ALG14 UDP-N-acetylglucosaminyltransferase subunit)
- AP5B1 (adaptor related protein complex 5 subunit beta 1)
- ARHGEF4 (Rho guanine nucleotide exchange factor 4)
- ATXN3 (ataxin 3)
- BBS7 (Bardet-Biedl syndrome 7)
- BHMT (betaine--homocysteine S-methyltransferase)
- BOLA1 (bolA family member 1)
- BPTF (bromodomain PHD finger transcription factor)
- CAPZB (capping actin protein of muscle Z-line subunit beta)
- CCDC85B (coiled-coil domain containing 85B)
- CDC26 (cell division cycle 26)
- CETN1 (centrin 1)
- CISD3 (CDGSH iron sulfur domain 3)
- CNNM1 (cyclin and CBS domain divalent metal cation transport mediator 1)
- COQ3 (coenzyme Q3, methyltransferase)
- COQ5 (coenzyme Q5, methyltransferase)
- COQ6 (coenzyme Q6, monooxygenase)
- COQ7 (coenzyme Q7, hydroxylase)
- COX16 (cytochrome c oxidase assembly factor COX16)
- COX7A2L (cytochrome c oxidase subunit 7A2 like)
- CRBN (cereblon)
- CSTF2 (cleavage stimulation factor subunit 2)
- CXXC5 (CXXC finger protein 5)
- CYB5A (cytochrome b5 type A)
- CYP24A1 (cytochrome P450 family 24 subfamily A member 1)
- DBI (diazepam binding inhibitor, acyl-CoA binding protein)
- DMAC2 (distal membrane arm assembly component 2)
- DNM1 (dynamin 1)
- ELOVL6 (ELOVL fatty acid elongase 6)
- EMC10 (ER membrane protein complex subunit 10)
- FAM193B (family with sequence similarity 193 member B)
- FAM219A (family with sequence similarity 219 member A)
- FBXW7 (F-box and WD repeat domain containing 7)
- FRMPD3 (FERM and PDZ domain containing 3)
- GGACT (gamma-glutamylamine cyclotransferase)
- GINS4 (GINS complex subunit 4)
- GSTT2 (glutathione S-transferase theta 2 (gene/pseudogene))
- H3C1 (H3 clustered histone 1)
- HIVEP2 (HIVEP zinc finger 2)
- HMGCR (3-hydroxy-3-methylglutaryl-CoA reductase)
- HMGN4 (high mobility group nucleosomal binding domain 4)
- HMGN5 (high mobility group nucleosome binding domain 5)
- HOXB9 (homeobox B9)
- ICOSLG (inducible T cell costimulator ligand)
- IFI30 (IFI30 lysosomal thiol reductase)
- IGF1R (insulin like growth factor 1 receptor)
- IKBKG (inhibitor of nuclear factor kappa B kinase regulatory subunit gamma)
- IL6ST (interleukin 6 cytokine family signal transducer)
- INAVA (innate immunity activator)
- ITFG1 (integrin alpha FG-GAP repeat containing 1)
- JPT1 (Jupiter microtubule associated homolog 1)
- KDM2B (lysine demethylase 2B)
- KLHL22 (kelch like family member 22)
- LMO4 (LIM domain only 4)
- LRP10 (LDL receptor related protein 10)
- LSM8 (LSM8 homolog, U6 small nuclear RNA associated)
- LYSMD3 (LysM domain containing 3)
- MIMS2 (mitochondrial inner membrane structural 2)
- MITD1 (microtubule interacting and trafficking domain containing 1)
- MRC2 (mannose receptor C-type 2)
- MRPL12 (mitochondrial ribosomal protein L12)
- MRPL32 (mitochondrial ribosomal protein L32)
- MTG1 (mitochondrial ribosome associated GTPase 1)
- MZT2B (mitotic spindle organizing protein 2B)
- NCBP2AS2 (NCBP2 antisense 2 (head to head))
- NDUFA9 (NADH:ubiquinone oxidoreductase subunit A9)
- NDUFS5 (NADH:ubiquinone oxidoreductase subunit S5)
- NDUFS8 (NADH:ubiquinone oxidoreductase core subunit S8)
- NEB (nebulin)
- NHP2 (NHP2 ribonucleoprotein)
- NMNAT3 (nicotinamide nucleotide adenylyltransferase 3)
- ONECUT2 (one cut homeobox 2)
- ONECUT3 (one cut homeobox 3)
- OSGEPL1 (O-sialoglycoprotein endopeptidase like 1)
- PAK5 (p21 (RAC1) activated kinase 5)
- PCMTD1 (protein-L-isoaspartate (D-aspartate) O-methyltransferase domain containing 1)
- PDK2 (pyruvate dehydrogenase kinase 2)
- PER2 (period circadian regulator 2)
- PHF1 (PHD finger protein 1)
- PHLDB3 (pleckstrin homology like domain family B member 3)
- PHYH (phytanoyl-CoA 2-hydroxylase)
- PIP (prolactin induced protein)
- PLA2G12A (phospholipase A2 group XIIA)
- PLEKHJ1 (pleckstrin homology domain containing J1)
- PMS2 (PMS1 homolog 2, mismatch repair system component)
- POLR2M (RNA polymerase II subunit M)
- PPP1R2B (PPP1R2 family member B)
- PRODH (proline dehydrogenase 1)
- PTMA (prothymosin alpha)
- PTMS (parathymosin)
- PTPMT1 (protein tyrosine phosphatase mitochondrial 1)
- PTPRU (protein tyrosine phosphatase receptor type U)
- PTTG1IP (PTTG1 interacting protein)
- RNF5 (ring finger protein 5)
- RTL6 (retrotransposon Gag like 6)
- RTN4R (reticulon 4 receptor)
- RWDD1 (RWD domain containing 1)
- SAYSD1 (SAYSVFN motif domain containing 1)
- SENP8 (SUMO peptidase family member, NEDD8 specific)
- SH3BP2 (SH3 domain binding protein 2)
- SIRT3 (sirtuin 3)
- SKIL (SKI like proto-oncogene)
- SLC26A6 (solute carrier family 26 member 6)
- SLC27A3 (solute carrier family 27 member 3)
- SLC37A4 (solute carrier family 37 member 4)
- SLC43A2 (solute carrier family 43 member 2)
- SLC44A1 (solute carrier family 44 member 1)
- SLC67A1 (solute carrier family 67 member 1)
- SLC6A6 (solute carrier family 6 member 6)
- SNRPF (small nuclear ribonucleoprotein polypeptide F)
- SUPT7L (SPT7 like, STAGA complex subunit gamma)
- SYTL2 (synaptotagmin like 2)
- TCP11L1 (t-complex 11 like 1)
- TCTN1 (tectonic family member 1)
- TESC (tescalcin)
- TIMM9 (translocase of inner mitochondrial membrane 9)
- TLCD4 (TLC domain containing 4)
- TMEM102 (transmembrane protein 102)
- TMEM126B (transmembrane protein 126B)
- TMEM41B (transmembrane protein 41B)
- TMOD1 (tropomodulin 1)
- TMSB10 (thymosin beta 10)
- TMX4 (thioredoxin related transmembrane protein 4)
- TPM4 (tropomyosin 4)
- TSPAN3 (tetraspanin 3)
- UBL5 (ubiquitin like 5)
- UBQLN1 (ubiquilin 1)
- UCK1 (uridine-cytidine kinase 1)
- UFC1 (ubiquitin-fold modifier conjugating enzyme 1)
- UPRT (uracil phosphoribosyltransferase homolog)
- UQCRB (ubiquinol-cytochrome c reductase binding protein)
- VCF1 (VCP nuclear cofactor family member 1)
- WASHC3 (WASH complex subunit 3)
- XTBD1 (XRN2 binding domain containing 1)
- ZNF302 (zinc finger protein 302)
- ZNF320 (zinc finger protein 320)
- ZNF564 (zinc finger protein 564)
- ZNF808 (zinc finger protein 808)
- ZNF888 (zinc finger protein 888)
- ZSCAN5A (zinc finger and SCAN domain containing 5A)
